Gene list: nifuroxazide-4253
Species: Homo sapiens
Database: Harmonizome dataset CMAP Signatures of Differentially Expressed Genes for Small Molecules
Set type: small molecule perturbation
Association: gene-small molecule associations by differential expression of gene following small molecule perturbation
Measurement: gene expression by microarray

Increased expression (100):
- EPYC (epiphycan)
- COL6A1 (collagen type VI alpha 1 chain)
- NIPAL2 (NIPA like domain containing 2)
- HOXC11 (homeobox C11)
- CFAP410 (cilia and flagella associated protein 410)
- SELL (selectin L)
- PPARD (peroxisome proliferator activated receptor delta)
- ZFP64 (ZFP64 zinc finger protein)
- TP53AIP1 (tumor protein p53 regulated apoptosis inducing protein 1)
- TFEB (transcription factor EB)
- HOXB1 (homeobox B1)
- TRIM3 (tripartite motif containing 3)
- POLDIP3 (DNA polymerase delta interacting protein 3)
- OR2H2 (olfactory receptor family 2 subfamily H member 2)
- THPO (thrombopoietin)
- CDK5R2 (cyclin dependent kinase 5 regulatory subunit 2)
- CEACAM4 (CEA cell adhesion molecule 4)
- FOXN3 (forkhead box N3)
- NEU3 (neuraminidase 3)
- NPR1 (natriuretic peptide receptor 1)
- BGLAP (bone gamma-carboxyglutamate protein)
- DYRK1A (dual specificity tyrosine phosphorylation regulated kinase 1A)
- FAS (Fas cell surface death receptor)
- RNF17 (ring finger protein 17)
- DGKA (diacylglycerol kinase alpha)
- SIGLEC7 (sialic acid binding Ig like lectin 7)
- PLAAT1 (phospholipase A and acyltransferase 1)
- DSTYK (dual serine/threonine and tyrosine protein kinase)
- ITGB8 (integrin subunit beta 8)
- A4GNT (alpha-1,4-N-acetylglucosaminyltransferase)
- AAMDC (adipogenesis associated Mth938 domain containing)
- MBL2 (mannose binding lectin 2)
- VCL (vinculin)
- NPY5R (neuropeptide Y receptor Y5)
- ZSCAN18 (zinc finger and SCAN domain containing 18)
- APBB2 (amyloid beta precursor protein binding family B member 2)
- ORC5 (origin recognition complex subunit 5)
- TNXB (tenascin XB)
- FBXW4P1 (F-box and WD repeat domain containing 4 pseudogene 1)
- LYPD3 (LY6/PLAUR domain containing 3)
- CD33 (CD33 molecule)
- ITIH3 (inter-alpha-trypsin inhibitor heavy chain 3)
- C14orf93 (chromosome 14 open reading frame 93)
- DCTN2 (dynactin subunit 2)
- DCTN1 (dynactin subunit 1)
- RGS5 (regulator of G protein signaling 5)
- TENM1 (teneurin transmembrane protein 1)
- PHKG1 (phosphorylase kinase catalytic subunit gamma 1)
- EFNA5 (ephrin A5)
- SOCS3 (suppressor of cytokine signaling 3)
- ELAVL3 (ELAV like RNA binding protein 3)
- PPBP (pro-platelet basic protein)
- CRTC1 (CREB regulated transcription coactivator 1)
- GNB3 (G protein subunit beta 3)
- EBF2 (EBF transcription factor 2)
- PON1 (paraoxonase 1)
- CSN3 (casein kappa)
- SPINK5 (serine peptidase inhibitor Kazal type 5)
- IGFBP1 (insulin like growth factor binding protein 1)
- SEMA7A (semaphorin 7A (JohnMiltonHagen blood group))
- ADH7 (alcohol dehydrogenase 7 (class IV), mu or sigma polypeptide)
- RHOBTB3 (Rho related BTB domain containing 3)
- EPHB2 (EPH receptor B2)
- DHRS12 (dehydrogenase/reductase 12)
- KCNK12 (potassium two pore domain channel subfamily K member 12)
- LILRB3 (leukocyte immunoglobulin like receptor B3)
- DRD2 (dopamine receptor D2)
- ABCB9 (ATP binding cassette subfamily B member 9)
- SPP1 (secreted phosphoprotein 1)
- APOH (apolipoprotein H)
- NPTX1 (neuronal pentraxin 1)
- PITX2 (paired like homeodomain 2)
- SLC35F5 (solute carrier family 35 member F5)
- CD209 (CD209 molecule)
- KIT (KIT proto-oncogene, receptor tyrosine kinase)
- APBB1 (amyloid beta precursor protein binding family B member 1)
- PLXDC1 (plexin domain containing 1)
- ENTPD1 (ectonucleoside triphosphate diphosphohydrolase 1)
- CNTNAP2 (contactin associated protein 2)
- ARHGAP22 (Rho GTPase activating protein 22)
- SLCO5A1 (solute carrier organic anion transporter family member 5A1)
- MADCAM1 (mucosal vascular addressin cell adhesion molecule 1)
- SGCD (sarcoglycan delta)
- TFAP2B (transcription factor AP-2 beta)
- PPP4R4 (protein phosphatase 4 regulatory subunit 4)
- ADAP2 (ArfGAP with dual PH domains 2)
- KDSR (3-ketodihydrosphingosine reductase)
- HMOX1 (heme oxygenase 1)
- CLCA2 (chloride channel accessory 2)
- CYSLTR1 (cysteinyl leukotriene receptor 1)
- AP4E1 (adaptor related protein complex 4 subunit epsilon 1)
- MAPK8 (mitogen-activated protein kinase 8)
- SCD (stearoyl-CoA desaturase)
- NUP54 (nucleoporin 54)
- NDOR1 (NADPH dependent diflavin oxidoreductase 1)
- KLF4 (KLF transcription factor 4)
- DOK4 (docking protein 4)
- GNG7 (G protein subunit gamma 7)
- HOXB3 (homeobox B3)
- OSGIN1 (oxidative stress induced growth inhibitor 1)

Decreased expression (98):
A1CF, ADAM2, ALOX12, ANGPT4, ANKFY1, ATAD5, BIRC3, BTC, C1RL, CBLIF, CD82, CDHR2, CES3, CIDEB, CLEC16A, CORO2A, CPLANE1, CSGALNACT1, CXCR2, DGCR5, EDN1, EGOT, ERO1B, ETS1, FBRS,
FGF20, FKBP5, FRMPD1, FSTL3, FURIN, GABRP, GNL3LP1, H1-3, H3C1, HIVEP3, HLCS, IGKV3-20, IL1B, IL24, IL36RN, ITPKA, JAM3, KANSL3, KIF13A, KLF13, KLHL25, LATS1, LIG4, LIME1, LINC00115,
LLPH, LOC100287590, LRRC37A4P, LSM14B, LY6G6C, MBL1P, MEIS1, MFGE8, MTSS2, NOTCH4, NPFFR1, OTULINL, PARP6, PHEX, PKD1L1-AS1, PLD2, PLPPR4, PRB3, PRKG2, PRM2, PTGS2, PXMP4, RAB40A, RABL6, RAPGEFL1,
RGS19, RNF122, RNF19A, SLC18A2, SLC67A1, STAB2, STAG3, TASL, TENM4, TEX15, TLN2, TLR2, TNFSF9, TRAC, TSPAN8, TTLL1, ZBTB22, ZNF253, ZNF280B, ZNF286A, ZNF480, ZNF510, ZNF528
